Downregulated Target Hbp1 Hdac GSE95189 1
Homo sapiens, Enrichr library RNAseq Automatic GEO Signatures Human

Study: GSE95189
Set type: genes differentially expressed between conditions of a GEO RNA-seq study

Up-regulated or higher (250):
GDF11, GAB2, CIRBP, CACNA1C, TRIM66, GEM, RNF144A, CREBRF, CTSK, PYGM, EIF1, CCNI, MRPS18B, CAMLG, GDAP1L1, RACK1, ZNF83, RPS6, DDIT3, PDE7B, FBXO32, NUDT16, RHOBTB2, TPT1, PABPC1,
DEPTOR, KCNB1, RAB31, DRC5, YPEL5, ZNF550, PPARA, MYOM2, EIF3E, H3C14, PARP6, NCOA7, GTF2IRD2B, RPL12, N4BP2L1, GPRC5C, SEC31B, NSA2, CEP120, RBM20, VMAC, SNX30, HEBP1, GRIA4, HSPB7,
PLAT, ZNF765, SGPP2, SGSM1, YPEL2, NRN1, ZCCHC7, LRRC75A, AKT3, TIMM9, CASC3, SAP30L, LIAS, NBR1, RGS10, TAC3, TMEM86A, CD44, NAP1L1, DPH1, ACP6, RNPC3, PPARGC1A, AUH, ITPKB,
NPTXR, LGI1, GABARAPL1, IRF2BP2, PLEKHA6, CNNM2, DLGAP2, PFKM, AMY2B, RPL5, ABHD4, YPEL3, SAT2, NDRG2, USP53, BCL2, ATF4, AQP2, LMBR1L, BCL2L11, MST1, AGT, KCNK3, STAC, RPS6KA5,
ZFAND1, CTSF, HELQ, FNDC5, NACA, RPL4, RPL10, CPLX2, RPL7, RPS27, ADPRM, MEF2D, EHD3, KCNK9, RHOBTB1, CYP4V2, POLR1D, SOHLH2, FHAD1, ZNF581, ZNF704, SNHG32, DEPP1, SEZ6L, TMCC2,
NOB1, CALCOCO2, RPL24, GRK3, FOXN3, CTDSP2, IGBP1, RPS7, COL22A1, PCDHGA3, RAB3C, EIF3H, ZNF844, RAB39B, TUT7, GCHFR, RPS13, LETMD1, SCUBE1, MRPL10, TK2, TBX5, SCRT1, MRRF, DPH5,
EIF3M, EIF4A2, EIF1B, HYAL1, RPL15, MRPL45, PCBP2, ZDHHC11B, CCDC149, ANKZF1, LRRC37A16P, DENND11, PMP22, KLHL24, H3C15, IFRD1, RMND1, CADM3, PCGF1, H2BC18, MOB3B, UTP14A, MOK, PIM1, RGS9,
FMN1, CAPS, EIF2A, PNPLA7, ATP2B2, ZNF33B, XKR7, FAXDC2, ZFTA, RPL37, DUSP26, H4C15, BMF, KCTD7, ATP1A3, ZNF862, TATDN1, EIF4B, NAT16, TXNL4B, MXI1, TAF1D, EPB41L4A, C15orf62, HABP2,
PDE4B, CCNB1IP1, ZBTB38, RNF150, HDAC5, KANK2, PLEKHA5, IRS2, CEBPB, HDAC9, HEMK1, DLG4, EFHD1, LHX6, FTL, CBX7, H2AC6, TNR, VAMP2, TMC3, SLC8A3, CAMK1G, CLIP3, SLC7A14, C17orf58,
DQX1, MTURN, IRF6, KIZ, RASD2, TSPEAR, STEAP3, AMIGO1, NKPD1, H2AC25, SLC2A12, KLF13, DRAM2, SARS1, CALCOCO1, ADAMTS9, NOA1, ADCY1, RBFOX1, PPP1R15A, RIMBP2, STAC2, TBC1D8, TSHZ2, RSL1D1

Down-regulated or lower (250):
TUBB4B, SGO2, PLA2G3, NES, SLC2A6, PCNA, GINS3, MKI67, KIF14, CEP152, CCNB1, FEN1, KIF24, CENPF, TMSB15A, POLA1, RACGAP1, SEZ6, LIG1, E2F8, WDR62, TAGLN2, CSPG4, ERCC6L, DDIT4,
GINS1, MCM8, KIF18B, RGS8, PCCB, MCM10, RFC4, NQO1, MELK, NCAPG2, GAP43, DDIAS, TM7SF3, SPDL1, UCP2, PSAT1, EZH2, CLSPN, ZWILCH, BGN, NUF2, GTSE1, S100A11, TMPO, MCM3,
MVK, SMC4, CKS2, E2F2, KIF20B, MFAP4, MYBL2, CCNF, DPP3, BLM, CLSTN2, PBK, KIF20A, FANCI, TUBG1, PDIA4, CKAP2L, POLA2, RP11-424C20.2, DEPDC1B, RFC3, SACK1D, CDK2, FBLN1, ECT2,
CDC7, MAD2L1, TTK, POLE2, ACTB, MCHR1, TMEM106C, PKM, ZWINT, CENPU, FIRRM, POLQ, FBN2, TMSB4X, UBE2T, FOXM1, HELLS, POGLUT3, PRC1, PIMREG, SDC1, LUM, KIF2C, MASTL, ELOVL6,
CENPK, YWHAH, PKMYT1, MCM2, NGFR, TCF19, RRM1, HMGCR, NCAPD3, SPAG5, GINS2, RAD54B, CDCA2, NTRK1, MCM4, LRP8, KNL1, KIF4A, MCM5, DHFR, E2F1, CEP55, ESPL1, DNMT1, WDHD1,
EXO1, GSS, POLD3, RFC2, DTL, RAI14, DHCR7, DHCR24, CKS1B, NCAPG, FDPS, PASK, CCNE2, MPDU1, PHF19, BRI3BP, CDC6, RFC5, LRRC17, DLGAP5, RNASEH2A, KNTC1, KIF23, BRIP1, TUBB,
OAS3, NCAPH, BIRC5, SHCBP1, NDC80, CCNA2, ARHGAP11A, WDR76, KPNA2, CDCA3, TACC3, TUBA1B, KIF11, GINS4, IDI1, VRK1, AURKB, FN1, CENPO, ANP32E, RPN2, CDKN1A, TFRC, CDK1, FADS2,
ANK3, CDC45, TUBB6, SPC25, BUB1, TIGAR, STIL, HMGB2, CENPI, KIF15, LZTS1, ENC1, PIK3R3, UHRF1, BRCA1, NUSAP1, PCLAF, KIFC1, ASF1B, TRIP13, CHAF1A, TNC, MCM6, DSN1, RAD51AP1,
TOP2A, DPF1, BUB1B, PLK4, SPC24, G6PC3, CDCA5, RRM2, ZNF367, BRCA2, MSMO1, SKA3, TROAP, H2AZ1, CALR, ATAD2, TIMELESS, TK1, OPRD1, CIP2A, ESCO2, GBA1, CDC25A, PARP2, INCENP,
TM4SF1, HSD17B7, CORO1C, HJURP, DIAPH3, TYMS, TPX2, KIF22, SGO1, IGFBP2, HMGCS1, RAD54L, DSCC1, RAD18, SQLE, RAD51, ANLN, IQGAP3, RND3, GGH, TUBA1A, CYP51A1, LMNB1, ACAT2, FANCD2
